meprylcaine-6123
Homo sapiens, Harmonizome dataset CMAP Signatures of Differentially Expressed Genes for Small Molecules

Set type: small molecule perturbation
Association: gene-small molecule associations by differential expression of gene following small molecule perturbation
Measurement: gene expression by microarray

Increased expression (98):
- ASB9 (ankyrin repeat and SOCS box containing 9)
- HUS1 (HUS1 checkpoint clamp component)
- PDZK1 (PDZ domain containing 1)
- SMURF1 (SMAD specific E3 ubiquitin protein ligase 1)
- REC8 (REC8 meiotic cohesin complex component)
- ZIM2 (zinc finger imprinted 2)
- SERPINA5 (serpin family A member 5)
- ADARB1 (adenosine deaminase RNA specific B1)
- RTCA (RNA 3'-terminal phosphate cyclase)
- ATN1 (atrophin 1)
- PLK3 (polo like kinase 3)
- ATP9B (ATPase phospholipid transporting 9B)
- PASK (PAS domain containing serine/threonine kinase)
- FOLH1 (folate hydrolase 1)
- FPR2 (formyl peptide receptor 2)
- HLA-DOA (major histocompatibility complex, class II, DO alpha)
- CDH11 (cadherin 11)
- GPM6A (glycoprotein M6A)
- HEXIM1 (HEXIM P-TEFb complex subunit 1)
- VGF (VGF nerve growth factor inducible)
- PLCE1 (phospholipase C epsilon 1)
- FUZ (fuzzy planar cell polarity protein)
- SWAP70 (switching B cell complex subunit SWAP70)
- CFTR (CF transmembrane conductance regulator)
- MCM3AP (minichromosome maintenance complex component 3 associated protein)
- NIPAL2 (NIPA like domain containing 2)
- PML (PML nuclear body scaffold)
- VEGFB (vascular endothelial growth factor B)
- FGFR2 (fibroblast growth factor receptor 2)
- HUWE1 (HECT, UBA and WWE domain containing E3 ubiquitin protein ligase 1)
- CUZD1 (CUB and zona pellucida like domains 1)
- CLDN11 (claudin 11)
- SLC1A2 (solute carrier family 1 member 2)
- SRC (SRC proto-oncogene, non-receptor tyrosine kinase)
- CXXC4 (CXXC finger protein 4)
- KCNQ2 (potassium voltage-gated channel subfamily Q member 2)
- TP53I11 (tumor protein p53 inducible protein 11)
- TUBG2 (tubulin gamma 2)
- P2RY1 (purinergic receptor P2Y1)
- POU3F2 (POU class 3 homeobox 2)
- SP1 (Sp1 transcription factor)
- NPR1 (natriuretic peptide receptor 1)
- ACTR3B (actin related protein 3B)
- CALCA (calcitonin related polypeptide alpha)
- DOCK5 (dedicator of cytokinesis 5)
- IQSEC1 (IQ motif and Sec7 domain ArfGEF 1)
- PSEN2 (presenilin 2)
- B3GALNT1 (beta-1,3-N-acetylgalactosaminyltransferase 1 (Globoside blood group))
- GPATCH4 (G-patch domain containing 4 (gene/pseudogene))
- EMP1 (epithelial membrane protein 1)
- MAGI1 (membrane associated guanylate kinase, WW and PDZ domain containing 1)
- LAD1 (ladinin 1)
- CLDN5 (claudin 5)
- ANXA9 (annexin A9)
- DUSP7 (dual specificity phosphatase 7)
- FBXO31 (F-box protein 31)
- GUK1 (guanylate kinase 1)
- GPR31 (G protein-coupled receptor 31)
- CES3 (carboxylesterase 3)
- GPC1 (glypican 1)
- COL18A1 (collagen type XVIII alpha 1 chain)
- ABI2 (abl interactor 2)
- C11orf16 (chromosome 11 open reading frame 16)
- KCNN1 (potassium calcium-activated channel subfamily N member 1)
- NRP2 (neuropilin 2)
- TBC1D19 (TBC1 domain family member 19)
- SLAMF7 (SLAM family member 7)
- NLK (nemo like kinase)
- KYNU (kynureninase)
- LGSN (lengsin, lens protein with glutamine synthetase domain)
- WSB1 (WD repeat and SOCS box containing 1)
- BPI (bactericidal permeability increasing protein)
- CLTA (clathrin light chain A)
- CNGB1 (cyclic nucleotide gated channel subunit beta 1)
- PPP2R3B (protein phosphatase 2 regulatory subunit B''beta)
- MSX1 (msh homeobox 1)
- PRSS12 (serine protease 12)
- DSCAM (DS cell adhesion molecule)
- PPIL2 (peptidylprolyl isomerase like 2)
- EPHB2 (EPH receptor B2)
- PLPP3 (phospholipid phosphatase 3)
- PTGDR2 (prostaglandin D2 receptor 2)
- RNF40 (ring finger protein 40)
- ZNF668 (zinc finger protein 668)
- MARCKS (myristoylated alanine rich protein kinase C substrate)
- PAIP2B (poly(A) binding protein interacting protein 2B)
- PLEKHS1 (pleckstrin homology domain containing S1)
- RAB40C (RAB40C, member RAS oncogene family)
- MFSD6 (major facilitator superfamily domain containing 6)
- RGS4 (regulator of G protein signaling 4)
- LEPR (leptin receptor)
- ELAVL3 (ELAV like RNA binding protein 3)
- MYOZ2 (myozenin 2)
- IQCK (IQ motif containing K)
- GIPR (gastric inhibitory polypeptide receptor)
- VEGFA (vascular endothelial growth factor A)
- STAP1 (signal transducing adaptor family member 1)
- KDM4B (lysine demethylase 4B)

Decreased expression (100):
- A1CF (APOBEC1 complementation factor)
- ANKRD13C-DT (ANKRD13C divergent transcript)
- ATP6V1G2 (ATPase H+ transporting V1 subunit G2)
- BIRC3 (baculoviral IAP repeat containing 3)
- BTF3P11 (basic transcription factor 3 pseudogene 11)
- CA5BP1 (carbonic anhydrase 5B pseudogene 1)
- CBR3 (carbonyl reductase 3)
- CCDC85C (coiled-coil domain containing 85C)
- CDHR2 (cadherin related family member 2)
- CDON (cell adhesion associated, oncogene regulated)
- CDR2L (cerebellar degeneration related protein 2 like)
- CHM (CHM Rab escort protein)
- CHRNA10 (cholinergic receptor nicotinic alpha 10 subunit)
- CHRNA6 (cholinergic receptor nicotinic alpha 6 subunit)
- CHST8 (carbohydrate sulfotransferase 8)
- CNTNAP1 (contactin associated protein 1)
- COXFA4L2 (cytochrome c oxidase hypoxia associated subunit FA4L2)
- CPNE7 (copine 7)
- CRISPLD2 (cysteine rich secretory protein LCCL domain containing 2)
- CRMP1 (collapsin response mediator protein 1)
- CTNNBIP1 (catenin beta interacting protein 1)
- CTSO (cathepsin O)
- CYB5R2 (cytochrome b5 reductase 2)
- CYP17A1 (cytochrome P450 family 17 subfamily A member 1)
- DCAF13 (DDB1 and CUL4 associated factor 13)
- DCAF17 (DDB1 and CUL4 associated factor 17)
- DDX54 (DEAD-box helicase 54)
- DNM3 (dynamin 3)
- FGFBP1 (fibroblast growth factor binding protein 1)
- GAA (alpha glucosidase)
- GABPA (GA binding protein transcription factor subunit alpha)
- GABRA4 (gamma-aminobutyric acid type A receptor subunit alpha4)
- GADD45G (growth arrest and DNA damage inducible gamma)
- GNG3 (G protein subunit gamma 3)
- GP6 (glycoprotein VI platelet)
- GPR21 (G protein-coupled receptor 21)
- GPRIN2 (G protein regulated inducer of neurite outgrowth 2)
- GPX2 (glutathione peroxidase 2)
- GSPT2 (G1 to S phase transition 2)
- GTF2I (general transcription factor IIi)
- H2AC14 (H2A clustered histone 14)
- HSPB8 (heat shock protein family B (small) member 8)
- IL1RAPL2 (interleukin 1 receptor accessory protein like 2)
- IMPDH1 (inosine monophosphate dehydrogenase 1)
- IRF2BP1 (interferon regulatory factor 2 binding protein 1)
- ITIH2 (inter-alpha-trypsin inhibitor heavy chain 2)
- KLF3 (KLF transcription factor 3)
- LOC730101 (uncharacterized LOC730101)
- LYRM9 (LYR motif containing 9)
- MEGF8 (multiple EGF like domains 8)
- MMRN2 (multimerin 2)
- MNX1 (motor neuron and pancreas homeobox 1)
- MST1 (macrophage stimulating 1)
- MTNAP1 (mitochondrial nucleoid associated protein 1)
- NFE2L3 (NFE2 like bZIP transcription factor 3)
- NR1H2 (nuclear receptor subfamily 1 group H member 2)
- NSUN6 (NOP2/Sun RNA methyltransferase 6)
- OMG (oligodendrocyte myelin glycoprotein)
- OR1G1 (olfactory receptor family 1 subfamily G member 1)
- P2RY11 (purinergic receptor P2Y11)
- PAQR4 (progestin and adipoQ receptor family member 4)
- PAQR6 (progestin and adipoQ receptor family member 6)
- PHF14 (PHD finger protein 14)
- PIPOX (pipecolic acid and sarcosine oxidase)
- PKD1L1-AS1 (PKD1L1 antisense RNA 1)
- PLA2G1B (phospholipase A2 group IB)
- PLA2G3 (phospholipase A2 group III)
- PLCD1 (phospholipase C delta 1)
- PPM1H (protein phosphatase, Mg2+/Mn2+ dependent 1H)
- PPP1R26 (protein phosphatase 1 regulatory subunit 26)
- PRR14L (proline rich 14 like)
- RUSC2 (RUN and SH3 domain containing 2)
- SCAMP5 (secretory carrier membrane protein 5)
- SERPINE2 (serpin family E member 2)
- SGCE (sarcoglycan epsilon)
- SH2D4A (SH2 domain containing 4A)
- SH3TC1 (SH3 domain and tetratricopeptide repeats 1)
- SIK1 (salt inducible kinase 1)
- SMR3A (submaxillary gland androgen regulated protein 3A)
- SPACA9 (sperm acrosome associated 9)
- SPATA1 (spermatogenesis associated 1)
- SULT1B1 (sulfotransferase family 1B member 1)
- TAOK1 (TAO kinase 1)
- TEDC2 (tubulin epsilon and delta complex 2)
- TGFBR3 (transforming growth factor beta receptor 3)
- TIMP2 (TIMP metallopeptidase inhibitor 2)
- TM4SF20 (transmembrane 4 L six family member 20)
- TMEM134 (transmembrane protein 134)
- TMEM53 (transmembrane protein 53)
- TOM1 (target of myb1 membrane trafficking protein)
- TSPAN2 (tetraspanin 2)
- TTLL1 (TTL family tubulin polyglutamylase complex subunit L1)
- UBQLN4 (ubiquilin 4)
- UNC119 (unc-119 lipid binding chaperone)
- UPB1 (beta-ureidopropionase 1)
- USP19 (ubiquitin specific peptidase 19)
- ZC3H12A (zinc finger CCCH-type containing 12A)
- ZFP37 (ZFP37 zinc finger protein)
- ZKSCAN8 (zinc finger with KRAB and SCAN domains 8)
- ZNF234 (zinc finger protein 234)
